Organism: Homo sapiens
Source: Enrichr library LINCS L1000 Chem Pert Consensus Sigs
Set type: genes differentially expressed after treatment with a drug or compound
Resource: https://maayanlab.cloud/sigcom-lincs/#/Download

Up-regulated or higher (243):
ACAT2, ADAMTS1, ADAT1, AEBP1, AK1, AKT3, ALOX5AP, ANGPTL2, AREG, ARHGDIB, ARHGEF3, ASCL1, ATP8B1, AZU1, B4GALT5, BCL2A1, BEX1, BHLHE41, BIK, CACNA1D, CANT1, CASP4, CBS, CCL20, CCL5,
CCN3, CCNB1IP1, CCNB2, CCNF, CD1E, CD38, CD74, CD9, CDC20, CDC42, CDC42SE1, CEACAM5, CELF2, CEP57, CFB, CHMP4A, CKLF, CLEC11A, CLIP2, CLIP3, CMAS, CMTM6, COL9A2, COMP, CRISP3,
CRK, CST5, CTPS1, CTSS, CXCL1, CXCL10, CXCL2, CXCL3, CXCL8, CXCR4, DACH1, DCUN1D4, DEK, DHRS7, DNAJB6, DNAJC12, DPEP1, DPP4, DPP6, E2F2, ELANE, ESR1, ETHE1, F2R, FAM8A1,
FAR2, FBP1, FJX1, FRMD4B, FSD1, GADD45G, GAS1, GCH1, GMIP, GPM6A, GPSM2, GRIA2, GYG1, HBD, HLA-DRA, HMGB2, HNRNPA0, HOXB2, HOXD1, HSD17B11, HSD17B12, IKBKE, IL10RB, IL27RA, INAVA,
INPP4B, INSM1, ITGAE, ITGB2, JUNB, KCND3, KCNK3, KCNN2, KCNN4, KLK6, KRT18, LAPTM4B, LCN2, LGALS1, LGR5, LMO4, LPAR2, LYPD1, LYZ, MAFF, MAMLD1, MCOLN1, MDK, MEAF6, MEIS1,
MEIS2, MGP, MGST2, MICAL1, MLF1, MMP12, MMP7, MOCOS, MS4A4A, MS4A6A, MT1F, MUC16, MYB, NCALD, NFATC4, NKX2-2, NOP56, NOTCH1, NOVA1, NOX4, NR4A2, NSMF, NUSAP1, NXN, OLIG2,
OPTN, P4HA1, PAK3, PCBP4, PCDH9, PCLAF, PCNA, PCSK1, PDHX, PDLIM3, PFKL, PFKP, PHLDA1, PI3, PKIG, PKP2, PLAUR, PLBD1, PLN, PLTP, PON3, PPID, PPP1R3C, PRELP, PRPF4,
PRUNE2, PSTPIP2, PTPRN2, PTPRO, PWP2, QPRT, QSOX1, RBM34, RCAN2, RFC2, RGS1, RGS16, RHOC, RLF, RNF128, RRS1, RSL1D1, RWDD2B, S100A8, S100A9, SC5D, SCP2, SERPINB1, SFRP4, SH3TC1,
SHOX2, SLC12A2, SLC27A2, SLC2A3, SLC35D2, SMCO4, SNAP25, SOAT1, SOBP, SOS2, SSPN, STIMATE, STMN2, SV2A, SYT1, SYT11, TAF5L, TASP1, TCAF1, TCEAL1, TCN1, TFPI2, TGFBR3, TIGAR, TMC6,
TNFSF4, TOX3, TPM2, TSPAN12, TSPAN8, TXN, TYMS, UBE2G2, VSIG4, WFDC2, WT1, ZCCHC2, ZIC1, ZKSCAN1, ZMAT3, ZNF430, ZNF91, ZYX

Down-regulated or lower (246):
EGR3, CHN1, BAG1, LAMC1, MET, FGF13, SEC24D, LSM5, CNTNAP2, LAMB1, ADCY9, IQCK, SPARC, ZNF586, ITGB1BP1, VPS35L, RBL2, GPNMB, KDM5D, FGFR4, APLP2, MKNK2, EGF, PUM2, KRT14,
TNC, MDFIC, TXNDC9, CYTIP, SREBF1, KRT10, PRODH, ASPH, S100B, PDLIM4, MYO1B, PLAT, CAVIN3, SLC38A2, SELENOP, IL1R1, ABLIM1, LIMCH1, RAMP3, SYBU, AQP3, SLAMF7, SLC38A1, LOX, TMEM131,
IPO13, NEBL, KDM3A, CD36, SNRNP200, AHNAK2, PKP4, NINJ2, MMD, EFEMP2, TMEM204, TSPAN7, IMPA2, CSTA, CHL1, ABCA8, SNAI2, GPR37, CCNG2, ST6GAL1, HYAL1, PLK1, LPL, TPST2, SEL1L,
HLA-DMA, KCNJ15, DYRK3, ERAP1, MLPH, ADAM9, IFI6, STK10, HERPUD1, TMT1A, HNRNPA3, PPFIBP2, ST6GALNAC2, AMZ2, SLC1A1, WIPI1, ZBED5, GRB14, RARRES2, PPP1R16B, EPS8, ANXA1, PRKAR1A, FOXO1, COCH,
CLEC3B, SLC16A6, POU2AF1, PDZD2, ITGB4, LDB2, P3H2, SELENBP1, NR1H2, CTSH, FZD6, AKR1B1, MDM2, SAT1, MFAP3L, FKBP5, CD27, GSTZ1, TGFA, MAOA, ASAP2, FOXN3, OLFML2A, SORL1, LAMP3,
TBL1X, RUBCNL, SYCP2, HLA-C, EIF5, CAV1, MS4A1, TKTL1, SLC2A10, SERPINB3, TUBB2A, FKBP11, COL5A3, RBP4, PLA2G5, HLA-DQA1, PDCD4, ITPR3, MAP3K2, TBX3, DNAJB4, IL11, HPCAL1, PCK1, GPM6B,
AKR1C2, TXNIP, MATN2, CHST2, EPHX1, C4BPA, KLF5, MAP4K4, AZGP1, DNAJB9, MTCL1, PLCE1, DDX3Y, CHST15, AKR1C1, BTG1, OPN3, NUDT9, PPARG, S1PR1, PLAAT3, EIF2S3, ABCC3, HMGCS1, MTUS1,
FAM13A, CASP7, NKX2-1, IKZF1, EIF1AY, CANX, SEC14L1, TFPI, CDKN1B, MAGEA3, EZR, G6PD, RND3, USP9Y, RYBP, PTCD3, SDC1, SLC7A8, CAV2, ISL1, HSPA2, GTF3C2, WDTC1, DYNC1H1, MMP13,
DNAJA3, MGLL, TBC1D9, IRS1, AKR1B10, WDFY3, TBL1XR1, SERPINB4, AMDHD2, SEMA3C, CYB5R2, TNFAIP8, TIAM1, PLPP1, MBP, MARCKS, PDK1, NFE2L1, ITGA6, MAFB, WNT5A, TACSTD2, SGK1, NTAN1, KIF20A,
SCD, EIF5A, ADAM12, TGFBI, OGT, CCL21, ENPP2, RHOB, NELL2, TCL1A, UGDH, HSPA9, ERBIN, AQP1, SERPINB9, CA12, PLPP3, CNDP2, CA2, VCAN, PLCG2

Gene set: Telone-Ii
